Organism: Homo sapiens
Source: Harmonizome dataset Carcinogenome Chemical Perturbation Carcinogenicity Signatures
Set type: small molecule perturbation
Association: gene-small molecule perturbation associations by differential expression of gene following small molecule perturbation
Measurement: gene expression by L1000 assay

Increased expression (75):
TXNRD1, P4HTM, VAT1, HMOX1, GPER1, CXCL2, ABHD4, TIMP2, CYTH1, CNPY3, ALAS1, SQOR, ZFP36, CGRRF1, FOSL1, UBQLN2, FAH, UGDH, GNAI1, SFTPB, LPGAT1, ABCB6, ADGRE5, RAP1GAP, KEAP1,
MVP, RSU1, ABCC5, LSR, POLD4, ID2, PNKP, GATA2, CAB39, ADRB2, DHRS7, MLLT11, MINDY1, SQSTM1, SOCS2, SRC, INPP1, OSGIN1, NUCB2, UBE2A, NANOS3, DYNLT3, RRAGA, RALB, TIPARP,
PMM2, CTSL, KCNK1, EPHB2, STAP2, STIMATE, SMAD3, GCLM, E2F2, KIFBP, CDC25B, KLHL21, CDPF1, SLC35A3, MAPKAPK2, CCP110, GPC1, PHKA1, SORBS3, CBR1, SLC2A6, PFKL, PPP2R5E, HDGFL3, TP53I3

Decreased expression (66):
- RPS4Y1 (ribosomal protein S4 Y-linked 1)
- IARS2 (isoleucyl-tRNA synthetase 2, mitochondrial)
- FGFR4 (fibroblast growth factor receptor 4)
- PSRC1 (proline and serine rich coiled-coil 1)
- ISOC1 (isochorismatase domain containing 1)
- PECR (peroxisomal trans-2-enoyl-CoA reductase)
- C5 (complement C5)
- CDK1 (cyclin dependent kinase 1)
- BUB1B (BUB1 mitotic checkpoint serine/threonine kinase B)
- DNAJA3 (DnaJ heat shock protein family (Hsp40) member A3)
- CCNA2 (cyclin A2)
- MYBL2 (MYB proto-oncogene like 2)
- CPSF4 (cleavage and polyadenylation specific factor 4)
- CDKN1B (cyclin dependent kinase inhibitor 1B)
- PPP2R3C (protein phosphatase 2 regulatory subunit B''gamma)
- PLK1 (polo like kinase 1)
- CNDP2 (carnosine dipeptidase 2)
- ACAA1 (acetyl-CoA acyltransferase 1)
- GLOD4 (glyoxalase domain containing 4)
- UBE2C (ubiquitin conjugating enzyme E2 C)
- HMGA2 (high mobility group AT-hook 2)
- NCAPD2 (non-SMC condensin I complex subunit D2)
- SLC7A5 (solute carrier family 7 member 5)
- NIPSNAP1 (nipsnap homolog 1)
- CHMP4B (charged multivesicular body protein 4B)
- LDHD (lactate dehydrogenase D)
- ALDOC (aldolase, fructose-bisphosphate C)
- DSG2 (desmoglein 2)
- PEG10 (paternally expressed 10)
- VDAC1 (voltage dependent anion channel 1)
- ENOPH1 (enolase-phosphatase 1)
- POLR1A (RNA polymerase I subunit A)
- B4GAT1 (beta-1,4-glucuronyltransferase 1)
- YKT6 (YKT6 vesicular SNARE protein)
- CDC20 (cell division cycle 20)
- IDH1 (isocitrate dehydrogenase (NADP(+)) 1)
- AURKB (aurora kinase B)
- LSM6 (LSM6 homolog, U6 small nuclear RNA and mRNA degradation associated)
- ERBB2 (erb-b2 receptor tyrosine kinase 2)
- TARBP1 (tRNA guanosine 2 -O-methyltransferase TARBP1)
- MRPS2 (mitochondrial ribosomal protein S2)
- TERT (telomerase reverse transcriptase)
- CEBPA (CCAAT enhancer binding protein alpha)
- NUP85 (nucleoporin 85)
- TMED9 (transmembrane p24 trafficking protein 9)
- CCNB1 (cyclin B1)
- PDCD6 (programmed cell death 6)
- USP1 (ubiquitin specific peptidase 1)
- MYL9 (myosin light chain 9)
- TOP2A (DNA topoisomerase II alpha)
- LAGE3 (L antigen family member 3)
- CKS1B (CDC28 protein kinase regulatory subunit 1B)
- HAT1 (histone acetyltransferase 1)
- BIRC5 (baculoviral IAP repeat containing 5)
- CDK4 (cyclin dependent kinase 4)
- DNM1L (dynamin 1L)
- PSMG1 (proteasome assembly chaperone 1)
- EDN1 (endothelin 1)
- NT5DC2 (5'-nucleotidase domain containing 2)
- PCCB (propionyl-CoA carboxylase subunit beta)
- POLE2 (DNA polymerase epsilon 2, accessory subunit)
- RNF167 (ring finger protein 167)
- CCNH (cyclin H)
- BRD7 (bromodomain containing 7)
- S100A4 (S100 calcium binding protein A4)
- BSCL2 (BSCL2 lipid droplet biogenesis associated, seipin)

Set: CRCGN014_HEPG2_24H:J24
potassium 1h-indol-3-yl sulfate 21.71 um perturbation at 24 h in HEPG2 (Carcinogenome)
